Organism: Homo sapiens
Source: Enrichr library Old CMAP
Set type: genes differentially expressed after treatment with a drug or compound
Resource: http://www.broadinstitute.org/cmap/

Up-regulated or higher (100):
SLC35A2 PXN JCAD ARL4C DNAJA1 RBM5 POU5F1B SLC5A3 IFI6 HSPA1A SSTR4 MS4A1 DIO2 SERPINF1 CHORDC1 AKR1C1 MUC8 ME1 ADCY7 SUGP1 CXCR4 GUK1 OGFOD2 B9D2 C5AR2
RHBG ARID1A SLC48A1 TSPAN9 GSTP1 DUSP13B GOLGA8A CD6 DIP2C CFLAR TMT1A ACVR1B OSGIN1 DOCK10 ADAP2 DHX34 DNMT3A SERPINE2 SEMA3F NPRL2 OBSL1 RIMS3 HSPA6 KCND3 BTN3A1
SAMD9 P4HA2 RIMS2 CLTA CLN3 CSF1R DNAJB1 AGRP PDE12 STK17A PML ZNF493 ADCK2 DAGLA ASPH LOC100288178 CD248 TPMT GLYR1 SLC7A11 RUNX1T1 RUSC2 TNFAIP3 RFPL2 AAK1
PIN4 SVIL FGFR2 NTRK2 PPP2R5B SH3GL3 DICER1 IFT140 PI4K2A KLK6 HSPA4L TMLHE POFUT1 C3orf18 BIN1 PEX3 CSRP2 HSPH1 CA4 COL10A1 PLK3 SASH3 TBL1Y RUNX3 BST2

Down-regulated or lower (100):
DBR1 DUSP2 ALDH1A3 ABHD17B AHDC1 ARMC6 ITGA3 DNM1 METTL8 KIZ B4GALT2 URB2 POMT1 WDR4 CYP1A1 P2RY2 SIX1 ZNF239 DDX31 SCO2 TESK2 SYBU ZNF672 LAMA3 NALF2
EFNA3 ZBTB48 CFAP44 PLD3 LMAN1 ADGRA3 CHAC1 KBTBD4 RRAGB SCUBE2 VWA1 PRKCD SAP30L-AS1 CORT IL17RB ALPK1 ABHD14A ALDH1B1 MYC KRI1 CCNL2 ECHDC3 LGALSL PFAS SRD5A3
RPUSD2 ZC3H3 LRFN4 LHPP PIGL MUTYH ITPKB MID1IP1 ZNF747 NOL12 BAG4 LOC100289563 FANCE QPCTL SFXN3 CLMN CDR2L TNS2 CAPN15 VAV1 H3C2 ZNF286A H2AC14 TRMT2A RIGI
CCDC9 SMAD7 CCDC88C TUT1 MAGI1 ZNF767P CNNM4 LRP5L ASPSCR1 TMEM212 USB1 CISH ZNF205 EEF2KMT BYSL S100A9 DVL1 H2BC17 ZNF446 FRAT1 NFE2L3 JUNB FKBP5 TGIF1 FBXL6

Gene set: monorden-5216
